BAZ2-ICR
Homo sapiens, Harmonizome dataset LINCS L1000 CMAP Chemical Perturbation Consensus Signatures

Set type: small molecule perturbation
Association: gene-small molecule associations by differential expression of gene following small molecule perturbation
Measurement: gene expression by L1000 assay

Increased expression (1):
- ABHD6 (abhydrolase domain containing 6, acylglycerol lipase)

Decreased expression (6):
- COPS7A (COP9 signalosome subunit 7A)
- PPARG (peroxisome proliferator activated receptor gamma)
- FABP4 (fatty acid binding protein 4)
- ADIPOQ (adiponectin, C1Q and collagen domain containing)
- PLIN1 (perilipin 1)
- CASP10 (caspase 10)
